LJP006 HA1E 24H-CGP-60474-0.12
Homo sapiens, Enrichr library LINCS L1000 Chem Pert

Set type: genes differentially expressed after treatment with a drug or compound
Resource: https://clue.io/

Up-regulated or higher (211):
CPB1, CCL20, GPM6B, PLPPR4, LEF1, SERPINA1, ANO1, LYZ, TSPAN13, SERPINA3, NR4A2, PRSS21, CTSC, IFI6, COL11A1, IFITM3, CXCL10, CPM, CYP2J2, CTSK, DDOST, ITM2A, SELENOP, CP, RETREG1,
SCGB1A1, PCSK6, CFI, ABCG1, STC1, HLA-DQA1, IL7R, FXYD3, ISYNA1, GAGE3, ADD3, COL6A2, FST, IFITM2, VSIG4, LGALS3BP, CHI3L1, IL13RA2, ANGPTL2, EGFL6, DENND1B, MAGEA3, TOX, DHRS3, PLD3,
TIMP3, GUSBP3, H1-2, ITFG1, CD84, NUCB1, AQP1, DNASE2, FOSB, GPC4, PDZD2, PRF1, SPRY4, FRZB, MMP9, TGFB1, RABGAP1L, RNASE1, ABCA1, COL1A2, RCAN2, ZNF264, MAN1C1, ARHGAP25, BTG2,
TPSAB1, PODXL, KCNS3, EGR1, RNF128, SH3BGRL, BCL11A, TRBC1, ADIRF, NMU, MEF2C, ARHGAP32, CLEC7A, COL6A1, CCL18, SPDEF, EIF5A, PRKAR2B, STS, TREM2, RPS6KA2, TWIST1, F3, SERPINF1, HSD11B1,
TCTN1, COXFA4L2, SSR4, IFITM1, CXCR4, CPE, KCNJ2, PCSK1, PLEKHB1, CD302, TXNIP, CXCL9, NR4A1, NCF2, FKBP9, CXCL13, PDGFRA, PLVAP, CDH11, GPM6A, C1QB, ACKR3, LTB, MAN1A1, DKK3,
A2M, SLC6A8, FOS, CCRL2, CTTN, NDRG1, PPT1, COL10A1, RGS16, LAPTM5, TPD52, TPP1, FPR3, CADM1, SFRP4, FEZ1, SPARCL1, SLA, C1QA, GPNMB, TMEM158, MXRA5, SFTPA2, ADH1B, HEY1,
HCLS1, COL3A1, PRAME, PLTP, CHST1, CYP26A1, FLT1, TYROBP, MANBA, SERPING1, FGFR3, F13A1, ASPH, SNX10, ATF3, CLEC2B, RARRES2, ENPP2, LTBP1, ALDH5A1, FOLR1, DYNC1I1, IDS, FRY, F11R,
CCL19, APOC1, PCOLCE2, CA2, CD2, COL6A3, PTPRC, RGCC, CTSS, MS4A4A, EPAS1, ADGRF5, TMEM45A, MSR1, MAGI2, LAMP3, HTRA1, ERAP1, GM2A, COL21A1, CCL8, LAMP2, SEL1L3, EPHX1, TUSC3,
PCLO, VWA5A, MAGEA6, SCG5, C2, ASPN, ITGA4, GZMK, CFH, EFHC2, SULF1

Down-regulated or lower (97):
SCAND1, UBE2I, ABL1, SFN, CD24, PCM1, FHL2, DEFB1, PNN, UBE2S, MBD2, FZD7, PCNA, MYBPC1, HMOX1, TRAPPC3, KEAP1, HMGCS1, SPTLC2, TIMM9, S100A10, DNAJC9, KLK6, CDC25B, AURKA,
GRSF1, HNRNPA1, FOXO3, KRT16, DNAJB1, SACS, VCAN, CDC20, PTX3, XBP1, FBL, PAX8, ATP1B1, DLGAP5, HOXA5, EIF4E, CSE1L, TUBB4B, RCHY1, CRISP3, SLC7A1, WDR6, CBR3, MARCKS, CYP1B1,
H2AX, SYNCRIP, USP1, ZDHHC6, PPIF, AHNAK, CDH2, RNPS1, ATMIN, TXLNA, RAE1, KCNJ16, PSMG1, POLE2, IDI1, BAG5, MAPK6, KRT7, CCNA2, UBE2C, TUBB3, IGFBP4, CRISPLD2, TSPYL5, TUBB6,
BAG3, MRPS2, CENPA, PLK2, OSER1, AMD1, LSM6, RASA1, ZNF185, NOP56, LXN, ADGRG2, AURKB, USP22, NUP62, GRWD1, CKS2, MELK, PEG10, TMEM100, DKK1, JMJD6
